Organism: Homo sapiens
Source: Enrichr library Sciplex Drug Perturbation Signatures 2025
Set type: genes differentially expressed after treatment with a drug or compound
Resource: https://jaspar.elixir.no/

Up-regulated or higher (498):
EIF3H, ZNF791, GSK3B, STAT1, FAF2, DHX9, PITRM1, ULK1, RERE, ZHX1, EIF2AK1, GLG1, MAML3, H2AZ2, ACVR2A, UBR5, ACTG1, GPATCH2L, CSDE1, IARS1, ZNF770, CTSD, CDC42BPA, HEATR6, ADNP,
UBE2Z, RSL24D1, ABHD2, SYNGR2, SCAP, ABCC3, HMCN1, PPP1R13B, RALGAPA1, YIPF4, HNRNPC, TASP1, NFE2L2, PRPF38B, AK8, PIGX, PBX3, RPL30, PTPN21, WASHC5, KIF16B, LRCH3, HSP90AA1, PA2G4, L2HGDH,
COL12A1, APPL2, PRKAR1A, UGGT1, CDK5RAP2, SYT12, TOPBP1, RPS7, CCND1, NCKAP5, SLC35E1, NPR2, OSBPL10, TMEM64, MIPOL1, TTC3, SLC35D1, ACTN4, ESRP1, FLNA, SRBD1, CDK12, TFF1, STAU2, SESTD1,
RHOBTB3, YWHAQ, POTEF, PDXK, WAC, PIP4K2A, LRP1B, REV1, SENP5, PIK3R1, TULP4, GRINA, RAB35, CALR, LSR, LGALS3BP, MCM10, CUL1, RPS13, PACS1, USP32, SERF2, TRRAP, PPP6R3, MGLL,
PAPSS2, FZR1, NUP155, TRAPPC9, SPG11, BTBD7, PSPC1, MPG, SPRED2, TRPM7, VRK3, PHF14, THRAP3, ARTN, ZNF518A, SLC9A7, TARBP1, SYTL2, HNRNPAB, CUL3, BRD4, CEP15, TRIO, SLC12A2, HS3ST3A1,
NSD1, ARSG, TET2, ARF1, STRN3, RNF216, PIGU, PCNX2, SCCPDH, ATP2A3, RSL1D1, TJP1, NUCKS1, PPP1R12B, RANBP17, RPL15, GSE1, TAOK1, PCED1B, CALU, PDXDC1, AP2S1, RPL12, PPDPF, USP48,
MIB1, CSAD, KHSRP, PTPRG, TRIM33, SETD3, LRRC58, SCLT1, ATP9A, XRCC5, PTPRK, PAPOLA, YWHAB, RAB6A, NUMB, MKI67, HRNR, ARHGAP17, MRPL13, CHCHD3, SLC39A9, LRCH1, GAN, KTN1, BLTP1,
DTNA, POGZ, ITGA2, SFTPA2, PTPN13, SH3BP5, CAND1, CUTA, SMG1, AKR1C2, HERC6, CDC27, TPX2, GPATCH2, TCF3, YEATS2, HELZ, BRI3BP, HSPB1, LDHA, CDYL2, ELP2, ZNF217, METRNL, PARD6B,
RBMX, AGPAT3, MAP4K3, TFF3, TUBB, PTMA, MBOAT7, KDELR1, IFI6, ZFP36L1, NAA15, RNASE7, INPP4B, ERCC6L2, RBM8A, GNA14, ZNF516, FAM193A, RBM33, WWC1, FUT8, CDC42SE2, ROCK1, VCP, KDM5B,
CTNND2, MAP4, ROCK2, PURB, NAP1L4, CLTA, SERBP1, DAG1, DNMT1, MAPKAP1, CXXC5, ST8SIA6, HEBP2, NIPBL, KDM5A, UTRN, MTMR4, POLR1B, CMTM8, SUMF2, SET, DOCK6, ACBD6, MBD5, NR2F2,
FBXW7, TANK, BMP7, SUPT16H, MROH1, RAN, COMMD10, GNGT1, ATXN7, PCLO, XIAP, ULK2, TRIM56, EIF2AK4, INIP, SCD5, MED13, POLK, PROC, RBM25, SYT1, VANGL1, RRBP1, EXOC6, LYPD6,
WASL, SACK1B, SEPTIN9, AHDC1, IREB2, PRRC2C, MYH14, LRBA, DYNC1H1, MSRB2, HDLBP, THOC1, SLC38A1, AKAP9, MTA3, PRR14L, SEC61A1, PHF3, DDX6, SLC16A7, DTNBP1, ZNF148, CLTC, RHPN2, DENND1B,
ADAR, PDSS2, ATOSA, NUDT3, MCC, HLA-E, TPP2, TMEM50A, MSH3, TNRC6B, SLC25A24, SLC7A2, PSMB5, REV3L, RPS6KB1, ATIC, TAF3, RBM15, MACF1, HECTD2, ARMH3, SLC39A6, EEF2, YWHAG, SHANK2,
HDGF, EFL1, EXOC4, GOLGB1, SLC16A6, MSI2, LAMC1, RABL3, KNTC1, USP37, PHACTR2, NBEAL1, PABPC1, ATP1A4, NT5C3A, XKR6, SCAF11, CBX5, BRD3, MAL2, RPL38, HSP90B1, IFI27, SMARCC2, ATP6V1G1,
GMDS, EIF4G1, RTN4, SIKE1, ABHD11, CASK, SRSF4, TUG1, MB21D2, PGR, LRP11, ARFGEF2, AKAP13, PTK2, CCDC14, RNF130, PHIP, TAF1, PTBP3, ANO10, ANKRD27, RPL35A, SPAST, UBE2I, LARGE1,
SYNE2, CASP8AP2, CTNNA1, SNX8, PARP4, IMMP2L, PPP1R12A, BMPR2, TET3, ZMYND8, DYNLL2, BRIP1, QKI, NFIB, DDOST, SH3YL1, ATRX, BRCA1, ACIN1, DMXL2, VEZT, DNASE1, RPL8, SNRPD3, ILF3,
DDB1, HUWE1, JAK1, ARID4B, RPS6KA3, MAP7, EIF4G2, UHRF2, CREBBP, PCYT1A, SOX4, DAAM1, NRIP1, RAB3GAP2, BRCA2, GREB1, ABL1, BRWD1, ATP5F1E, IFIH1, IGFBP5, ZSWIM5, NOTCH3, ANKRD11, GALNT1,
MAST4, PSMA4, SNRPE, ZNF7, NCKAP1, DMAC2L, MBOAT2, IQGAP1, R3HDM1, HNRNPU, RFWD3, SIPA1L3, SIK3, ASH1L, SRPK1, SQLE, GOLGA3, TMEM150C, TBC1D5, OXSR1, MARVELD2, MDGA2, XPO1, ASS1, GLCCI1,
BDP1, GLRA3, FAR1, ZMYND11, KMT2C, SEMA3C, SERPINA2, ARID1A, NUP160, NUP210, PRAG1, HSPA9, HIPK2, CLIP1, CNKSR3, TFAP2C, SPTBN1, SH3BP4, NPM1, RPS4X, RPL35, VPS52, FTL, GNB5, ATF7IP2,
SCFD1, SETD2, LCOR, SMC3, HIVEP1, PPP2R5E, ATXN7L3B, EEA1, CLASP2, USP3, PSME1, CTCF, CRIM1, SHTN1, CDC42, DSCAM, ARF6, PRRC2B, DENND4A, DCLK1, RAD23B, PISD, SENP6

Down-regulated or lower (500):
TENT2, CA4, TBC1D32, CACNG4, GTF2IRD1, RBL1, SUPT20H, PDPR, LIN54, PDLIM7, NIPSNAP1, KHDRBS1, APBB2, FHIP1A, LURAP1L, ATRNL1, ZNF609, AK1, YWHAZ, MRPS11, RSRC2, ULK4, MDM2, TRPS1, TRIM27,
CPSF4, THOC2, SCAI, TRIM26, TOM1L2, ABCC5, UBR4, PDIA3, PKN2, PAWR, LTBP3, TCF7L2, FAM168A, NCOA3, ARHGAP11B, MICU1, SHISA9, DMTF1, BPTF, SMC4, PTPRF, HSPA8, USP8, DEPTOR, MAP3K5,
DIP2B, TMEM223, ARMC9, CYBA, STAU1, CASP6, ATP8B1, AGR2, SNX3, ATP5MJ, SPPL3, TBCA, UVRAG, CMSS1, DNAJC1, PKIB, WEE1, USP9X, FCHO2, GFRA1, ANK3, IMMT, SPATS2, PRLR, FBP1,
ATAD2B, FOXP1, PLEKHA5, DIDO1, CDKAL1, TRAM2, EPS15L1, PLXNA3, ARHGAP35, NFATC3, KANSL1, SDCCAG8, ZFHX3, MLLT10, FOXO3, JARID2, SDC4, NECTIN2, RSF1, LPP, AP1G1, RPS10, MAP3K2, VCL, PBRM1,
JMJD1C, PRKCSH, MYCBP2, MED13L, DHFR, GUK1, ATP5MC2, SND1, KAT6B, DUT, KPNA6, ALMS1, KRR1, PARK7, STC2, IDH2, KRT18, TUBD1, CSTPP1, UBE2M, CRTC1, PGM2L1, H4C3, DNAJA1, UGDH,
HERC4, TIMP3, COX6C, LITAF, GATA3, SPATA7, RRP7A, UNC45A, RNF24, ZMYM2, SMURF2, SEC23A, DENND1A, DHRS7B, IP6K1, RABGAP1L, ADAMTS19, COX7C, KMT5B, SRGAP1, ATP13A3, SEC11A, SNX14, DNAJC11, PIGM,
PDS5A, BCAS3, LETMD1, B4GALT1, BTRC, ARHGAP44, PSMD14, TENM3, SGCG, RBM6, TAC4, MYO1E, TMEM184A, PSMF1, GOLGA2, RPL7A, MGAT4A, PXDN, STK24, MFSD12, BCAS4, FOXK2, PSMC6, RNF115, NR6A1,
CALCR, VPS8, BSG, FDFT1, PPP4R2, FAM120B, VAPB, PKM, SYMPK, SLC9A1, RPL23A, ZNF652, SPPL2A, TMPRSS4, COQ8A, STX5, TPM4, RPL29, MPP2, KANTR, TM7SF2, PHLPP2, CPEB3, EXOC7, ARRB1,
MAPK1IP1L, UBE2E1, NPAS3, GINM1, WIPF1, RPRD2, SH3GLB2, PPCDC, ARHGAP21, SNRPA, INTS8, NAALADL2, MAPK8IP3, SYAP1, RAB11FIP3, LDLRAD4, LRRC1, TTC28, GDAP2, STK38, PRDX2, PRPSAP2, ZDHHC9, RPLP2, SLC52A2,
UBE2L3, TBC1D17, MLPH, CEBPZOS, ARFGAP2, MPP7, SLC24A3, DDX5, DDX3X, KDM7A, ESCO1, MEGF9, GOLPH3L, LONP2, SPOP, SLC1A5, BCL9L, TOB2, FRMD5, AFF4, BICRAL, ELOF1, RTN4RL1, PFN1, TBX2,
MCM7, SACK1H, SCD, NCAM2, ANKRD17, PHYKPL, KRT8, TRIP11, RPS12, CAPNS1, ZFTRAF1, LRIG2, TBL1XR1, ZHX2, CENPN, IFT81, NFAT5, NUP133, CCDC47, RPL31, CHD6, SNRPD2, PAFAH1B1, SIRT7, FDPS,
TTF2, SORT1, RNF168, GPATCH8, RALY, JPT1, MACROD2, CORO1B, NANS, ITGA3, HSF1, GPC6, MAP3K3, ZSWIM6, ANXA4, MACO1, ZBTB7A, BLTP3A, TNRC18, INTS7, COX5B, TMSB10, AREG, H2AX, S100A11,
RPS3, SLF2, CCN5, CHKA, MPP3, EPHA7, TPD52, SQSTM1, PPM1H, CMBL, CHD1L, CTSA, GFPT1, NRG3, RHEB, STXBP1, TAF13, TMEM164, RABGEF1, WWOX, LGALS8, NBPF11, COG8, ARF4, AMOTL1,
MAU2, SMYD3, HIP1, DOCK8, HERC2, ANKS1B, AKT1, MED27, RPLP1, NARS2, FANCC, DCLRE1C, INSR, PRPF8, EPB41L2, PDE8A, MAP3K11, MTG2, KIDINS220, KLHL28, CEP170, RC3H1, COBL, GTF3C2, ADIPOR2,
RDH11, H2BC5, MYL6, ADAT1, IGF1R, RPS21, ZNF708, UQCRH, SPTAN1, GREB1L, QPCTL, CUX1, PRDX5, LDLRAD3, NTN1, FAM168B, EMP2, ERBB4, INPP4A, IGFBP4, COPE, DLC1, PNISR, SLC25A21, PTEN,
EEF1A2, SLC25A30, WAPL, MALRD1, SGMS1, PLPP1, NCOR1, RALGAPA2, TLK2, PITPNC1, TMEM165, RPS14, GNG5, ATP2C2, ERGIC1, ITGB1BP1, THAP4, CFAP97D1, ITGB4, TBC1D9, ANKS1A, LPGAT1, DOCK1, SMCHD1, IPO4,
TACC1, EIF2S1, POMT1, AGO1, THSD4, BCL2, ZNF821, CDC50A, WDR81, ENSA, ERGIC3, DSTN, PALLD, GULP1, AVL9, CLIC4, RNASEH1, ERO1A, RNF223, GANAB, DPY19L4, AUTS2, RPS25, NRCAM, UBL3,
SKA2, SMG9, GTF2IRD2B, LLGL2, PLOD2, LSM14A, DDAH1, STX8, ALG8, KCTD15, TYW1B, GAPDH, PRR11, SBF2, MYO16, GRAMD1A, RBFOX2, TUBB4B, KPNA1, RBM5, RABL6, EVL, RPS9, RICTOR, SEMA4B,
CHLSN, ATXN7L1, CNOT2, RNFT1, SLC44A2, XRCC6, RXRA, GRN, CCNI, EIF3G, BAZ1B, BCL11B, RHBDD2, SLC7A5, TRIM37, TAF15, QSOX1, FBXO33, RPS5, HAT1, STYXL1, RUFY1, ITSN1, PATJ, SCAMP2,
REX1BD, ETF1, ENO1, TOP1, MKLN1, GRB2, MASTL, RHOB, PTPRN2, PPP4R3A, BUB1, SIPA1L1, FNIP1, POC1B, SIDT1, ENOX2, FGF13, MVD, SNF8, ARHGAP26, RSU1, FAM219A, VTI1A, ZDHHC20, GINS1

Set: MCF7 MOTESANIB DIPHOSPHATE 10NM 24H
